Wiltype Ctr1 Depleted Cu GSE121322 1
Mus musculus, Enrichr library RNAseq Automatic GEO Signatures Mouse

Study: GSE121322
Set type: genes differentially expressed between conditions of a GEO RNA-seq study

Up-regulated or higher (249):
4930523C07Rik, 5730409E04Rik, Ablim3, Acot1, Acot2, Acyp2, Adam8, Adamts18, Adcy1, Adss1, Agbl2, Agbl5, Ahr, AI607873, Aldh1a7, Amacr, Ank2, Ankrd29, Ankrd6, Anpep, Apbb1ip, Apc2, Arhgap44, Arhgef10l, Arnt2,
Asrgl1, Atoh8, Atosb, B4galt2, Bach2, Bdh2, Bend6, Btbd6, C3, Camkk2, Cap2, Capn5, Cbr3, Ccdc136, Ccdc91, Ccno, Cdsn, Cemip, Cfap20dc, Chd2, Chmp2b, Chn1, Cnih2, Cnksr1, Col28a1,
Coq2, Coro2a, Cpne2, Cpz, Cry2, Cstpp1, Ctxnd1, Cul9, Cyp26b1, D630045J12Rik, Dhrs9, Dixdc1, Dkk1, Dlgap2, Dpep1, Dusp18, Duxbl1, Dysf, Efr3b, Eml1, Enpp2, Entpd5, Etnk2, Faap100, Fabp4,
Fah, Fam53b, Fgf5, Fmn1, Fyco1, Galnt11, Galnt13, Gch1, Gipc2, Gm2163, Gm45140, Gnb5, Grhl1, Gria2, Gsdmd, Gse1, Gsta4, Hck, Hdac5, Hdac9, Hebp1, Hivep3, Hnf1b, Hoxa13, Hr,
Hspb6, Hyi, Dap, Id1, Igdcc4, Il15ra, Insyn1, Iscu, Itgad, Itpr2, Kcna4, Kcnab2, Kcnk2, Kcnk3, Khk, Kif3c, Kifc3, Klhl5, Lama3, Lct, Lgalsl, Lgr6, Limk1, Lingo3, Lipo3,
Lrp2bp, Lrrc39, Lrrc75a, Lypd6b, Maml2, Man2b2, Mapk3, Masp1, Mef2c, Mgst1, Mgst2, Micall1, Mocos, Mogat2, Mpp2, Msi2, mt-Co2, mt-Nd6, Mta3, Mtus2, Mycbpap, Myl12b, Myo16, Nav1, Neurl1b,
Nme4, Nmnat2, Notch4, Nptx1, Nr1h3, Nrn1, Nxpe4, Nyap1, Id3, P2rx3, Pacs1, Papss2, Pcbd1, Pcsk6, Pde1b, Pdk4, Peli2, Phyh, Pik3r5, Pitpnm1, Pitpnm2, Pla2r1, Plaat3, Plac9, Plin4,
Plxna4, Plxnd1, Pnp2, Pparg, Ppargc1a, Ppp1r14a, Prkar1b, Prrx2, Ptges, Rab3b, Rab6b, Rab7b, Rap1gap, Rasa4, Rasgef1b, Rassf2, Rassf5, Rbm24, Rgs17, Rhoj, Rragd, Rsph10b, Rspo1, Rtn4r, S100a16,
Samd14, Sash1, Scara3, Sdc3, Sec31b, Septin6, Sh3bgrl3, Slc67a1, Slc6a12, Smad6, Smad9, Smoc1, Smpdl3a, Smurf1, Snai1, Snapc5, Sntb1, Spink2, Sqor, Srgap1, Srr, St6galnac6, Stac, Stard8, Stmn2,
Stxbp1, Svop, Tafa5, Tcta, Tex15, Thbd, Tinagl1, Tmem151a, Tnfaip2, Tnxb, Trpv4, Ttc12, Ttc28, Ttc39c, Ttc7b, Tulp3, Txlnb, Uchl1, Ulk4, Unc13c, Vldlr, Wnk4, Zbtb38, Zbtb4

Down-regulated or lower (250):
Abcb6, Abcb7, Abhd13, Abhd6, Acta2, Adamtsl3, Adarb1, Adcy7, Adcyap1r1, Agpat5, Akap12, Alg13, Alg5, Alg6, Ammecr1, Ap1s2, Apob, Arhgap19, Arrdc4, Atad1, Atp11c, Atp13a1, Atp6ap1, Atp6ap2, BC023829,
Bcap31, Brwd3, C1galt1c1, Calr, Ccdc134, Ccl5, Ccn4, Ccnj, Cd151, Cd63, Cdh2, Cdh3, Cers2, Cers5, Cgrrf1, Chml, Chrnb1, Clcn3, Col4a1, Col4a2, Col5a2, Col7a1, Ctsw, Cuta, Cxcl10,
Dad1, Ddit4, Ddrgk1, Derl1, Dhrs13, Disp1, Dna2, Eda2r, Emx2, Epb41l5, Erbb4, Erfe, Ero1b, F2rl1, Fam180a, Fam50a, Farsa, Fastkd5, Flna, Fmnl1, Frrs1, Gabre, Ganab, Gcnt2, Gdnf,
Gjb2, Glipr1, Gm28438, Gm4735, Gpat3, Gpat4, Gphr, Grcc10, Gria4, Gulp1, Gxylt1, H2bc4, H3c14, H4c2, Hacd3, Hhat, Hid1, Hmbox1, Hmgcr, Hmgn5, Hs2st1, Hs6st1, Hsd17b12, Hspa1b, Irgm1,
Irx2, Isg15, Itga3, Itga7, Jarid2, Jmy, Kdm5c, Klhl42, Lbr, Ldlrad4, Loxl2, Lrp11, Ltap1, Ly6e, Mageh1, Magi1, Magt1, Marchf6, Mark1, Matn3, Minpp1, Mmgt1, Mospd2, Msh2, Msln,
Msmo1, Msx1, Mtcl3, Nceh1, Nckap5l, Ncln, Ndfip2, Nectin3, Nemp1, Neto2, Nexn, Nnat, Nog, Nphs1, Nrp1, Nuak2, Nutm1, Ogt, Ormdl2, Ostc, Ostm1, P4ha1, Pcdh18, Pcdh19, Pdlim7,
Pdzd8, Pgrmc2, Pik3c2b, Plekha1, Polrmt, Porcn, Pou2f1, Ppm1l, Ppp4r4, Prss23, Ptdss1, Rasal2, Rce1, Rdh10, Rdm1, Reep4, Rfx3, Rnf122, Rnf13, Rps2-ps6, Rragb, Rtn3, Saraf, Sc5d, Scrn1,
Scx, Sec11c, Sec22a, Sec61a1, Sema3e, Serinc1, Sertad4, Setdb1, Sfxn2, Sgpl1, Sirt1, Slc11a2, Slc16a1, Slc27a4, Slc31a1, Slc38a1, Slc38a7, Slc39a14, Slc4a7, Slc71a2, Slc72a1, Slc7a6, Slc8b1, Slco3a1, Sms,
Sort1, Spcs3, Specc1, Sphk1, Srebf2, Ssr2, Ssr3, St7l, Syngr2, Syt14, Taf5, Taf6l, Tanc1, Tcirg1, Polk, Tfrc, Tjp1, Tm9sf2, Tmem109, Tmem144, Tmem147, Tmem161a, Tmem164, Tmem176a, Tmem176b,
Tmem209, Tmem47, Tmem62, Tmem86b, Tmem97, Trpa1, Tspan14, Tspan15, Tspyl5, Ttbk1, Ttll6, Txnip, Ubac2, Ugcg, Ust, Utp14b, Vcl, Vma12, Wls, Wnt10b, Wnt9a, Zdhhc13, Zdhhc16, Zdhhc17, Zranb2
